Verapamil_A-427
Homo sapiens, Harmonizome dataset Tahoe Therapeutics Tahoe 100M Perturbation Atlas

Verapamil perturbation in A-427 cell line (Tahoe Therapeutics)

Set type: drug perturbation
Association: gene-drug perturbation associations by differential expression of gene following drug perturbation
Measurement: gene expression by RNA-seq

Increased expression (100):
- PTMA (prothymosin alpha)
- TMSB10 (thymosin beta 10)
- RPS12 (ribosomal protein S12)
- GAPDH (glyceraldehyde-3-phosphate dehydrogenase)
- FTL (ferritin light chain)
- RPS3 (ribosomal protein S3)
- SCD (stearoyl-CoA desaturase)
- YAP1 (Yes1 associated transcriptional regulator)
- RRM2 (ribonucleotide reductase regulatory subunit M2)
- AREG (amphiregulin)
- ACTG1 (actin gamma 1)
- RPL37A (ribosomal protein L37a)
- HSP90AA1 (heat shock protein 90 alpha family class A member 1)
- RPS2 (ribosomal protein S2)
- ROBO2 (roundabout guidance receptor 2)
- PDE4D (phosphodiesterase 4D)
- NPM1 (nucleophosmin 1)
- TOP2A (DNA topoisomerase II alpha)
- RPL12 (ribosomal protein L12)
- RPS19 (ribosomal protein S19)
- CNRIP1 (cannabinoid receptor interacting protein 1)
- HSP90B1 (heat shock protein 90 beta family member 1)
- ENO1 (enolase 1)
- RPL23 (ribosomal protein L23)
- TAS2R14 (taste 2 receptor member 14)
- EPHA6 (EPH receptor A6)
- PUM2 (pumilio RNA binding family member 2)
- RPS8 (ribosomal protein S8)
- RPS6 (ribosomal protein S6)
- HMGA2 (high mobility group AT-hook 2)
- CCNL1 (cyclin L1)
- WWOX (WW domain containing oxidoreductase)
- PRELID2 (PRELI domain containing 2)
- ATAD2 (ATPase family AAA domain containing 2)
- NAP1L1 (nucleosome assembly protein 1 like 1)
- PCDH9 (protocadherin 9)
- RACK1 (receptor for activated C kinase 1)
- BIRC2 (baculoviral IAP repeat containing 2)
- RPL36 (ribosomal protein L36)
- MKI67 (marker of proliferation Ki-67)
- ERO1A (endoplasmic reticulum oxidoreductase 1 alpha)
- RPS29 (ribosomal protein S29)
- PSMA7 (proteasome 20S subunit alpha 7)
- PITPNC1 (phosphatidylinositol transfer protein cytoplasmic 1)
- EIF1 (eukaryotic translation initiation factor 1)
- RPL9 (ribosomal protein L9)
- NR2F1 (nuclear receptor subfamily 2 group F member 1)
- ERRFI1 (ERBB receptor feedback inhibitor 1)
- EPC2 (enhancer of polycomb 2)
- RAD51B (RAD51 paralog B)
- HELLS (helicase, lymphoid specific)
- PDIA6 (protein disulfide isomerase family A member 6)
- MBD5 (methyl-CpG binding domain protein 5)
- LPP (LIM domain containing preferred translocation partner in lipoma)
- DYRK1A (dual specificity tyrosine phosphorylation regulated kinase 1A)
- RPL6 (ribosomal protein L6)
- SETD5 (SET domain containing 5)
- DCBLD2 (discoidin, CUB and LCCL domain containing 2)
- LRMDA (leucine rich melanocyte differentiation associated)
- STMN1 (stathmin 1)
- RPS23 (ribosomal protein S23)
- RPL4 (ribosomal protein L4)
- RPLP2 (ribosomal protein lateral stalk subunit P2)
- PMEPA1 (prostate transmembrane protein, androgen induced 1)
- SMC4 (structural maintenance of chromosomes 4)
- S100A10 (S100 calcium binding protein A10)
- RPS27A (ribosomal protein S27a)
- RPL18 (ribosomal protein L18)
- HNRNPH1 (heterogeneous nuclear ribonucleoprotein H1)
- RPL31 (ribosomal protein L31)
- VMP1 (vacuole membrane protein 1)
- H1-4 (H1.4 linker histone, cluster member)
- MYL6 (myosin light chain 6)
- RPS10 (ribosomal protein S10)
- VCL (vinculin)
- SDK1 (sidekick cell adhesion molecule 1)
- SNX14 (sorting nexin 14)
- YBX3 (Y-box binding protein 3)
- PDIA3 (protein disulfide isomerase family A member 3)
- NALF1 (NALCN channel auxiliary factor 1)
- RPL37 (ribosomal protein L37)
- CLTC (clathrin heavy chain)
- RPL19 (ribosomal protein L19)
- H1-0 (H1.0 linker histone)
- MAP3K2 (mitogen-activated protein kinase kinase kinase 2)
- ELF2 (E74 like ETS transcription factor 2)
- HSPA8 (heat shock protein family A (Hsp70) member 8)
- COXFA4 (cytochrome c oxidase associated subunit FA4)
- RPL3 (ribosomal protein L3)
- CDKAL1 (CDKAL1 threonylcarbamoyladenosine tRNA methylthiotransferase)
- FHIP1A (FHF complex subunit HOOK interacting protein 1A)
- LDHB (lactate dehydrogenase B)
- HDAC9 (histone deacetylase 9)
- CDK17 (cyclin dependent kinase 17)
- TBK1 (TANK binding kinase 1)
- PDK4 (pyruvate dehydrogenase kinase 4)
- SERINC1 (serine incorporator 1)
- PPIG (peptidylprolyl isomerase G)
- NFE2L1 (NFE2 like bZIP transcription factor 1)
- RPS7 (ribosomal protein S7)

Decreased expression (100):
VIM, SLC2A3, BIRC3, ALDH1A1, DPYD, ZBTB20, MMP12, SEMA3C, SEMA3A, UAP1, CELF2, ERBB4, SMURF2, RASAL2, USP34, SLC38A2, CCN2, TEAD1, NFAT5, TXNRD1, BIRC6, MARCHF4, PHLDA1, HERC4, CRIM1,
EDN1, EHBP1, PABPC1, CARD16, NR5A2, DLC1, SBF2, DST, CMIP, ERBIN, BPTF, SRGAP1, CUBN, ANKRD28, PACS1, NF1, PLK2, AHNAK, EIF4G1, YES1, PCDH7, RERE, HMGA1, SPAG9, CLDN1,
PRKCI, NEBL, PTPN14, EEF2, EXOC6B, ANKRD12, YBX1, TSC22D2, LMO7, EZR, OLR1, CSNK1A1, KIF5B, EGFR, U2SURP, CCT6A, ZNF804A, ADGRG6, RABGAP1L, ATP5F1B, MGAT4C, SYT1, NCOR1, RAP1GDS1, GJA1,
STARD4, LOC112694756, MON2, CCND1, MYL12B, EIF4A2, FSTL5, RBMS3, SMARCC1, IGF2BP2, FNBP4, PICALM, CSGALNACT1, VDAC1, TSPAN5, TRIO, NECTIN3, KIF1B, FER, SNCA, PDCD10, GART, FBXL2, ELP4, OSBPL8
